Gene list: CRCGN010_HEPG2_24H:K17
Species: Homo sapiens
Database: Harmonizome dataset Carcinogenome Chemical Perturbation Carcinogenicity Signatures
Description: lithocholic-acid 2.49 um perturbation at 24 h in HEPG2 (Carcinogenome)
Set type: small molecule perturbation
Association: gene-small molecule perturbation associations by differential expression of gene following small molecule perturbation
Measurement: gene expression by L1000 assay

Increased expression (26):
GSTZ1, HERC6, GPER1, NUDT9, CLPX, LPAR2, CYCS, CHN1, NOSIP, BACE2, PPARG, CHMP6, UBQLN2, ABCC5, IKZF1, ADRB2, STK10, IKBKE, GARRE1, EZH2, GALK1, PFKL, ISG15, CIAO3, SKIC2,
APRT

Decreased expression (37):
VAT1, LDHD, HERPUD1, KDM3A, IARS2, IDH1, NRIP1, SLC7A5, DNAJA3, OXA1L, GTPBP8, PCCB, RPIA, CTSD, DNM1L, ITFG1, ZMIZ1, NT5DC2, ST6GALNAC2, CCNB2, ZNF586, CNDP2, CAB39, PPP2R3C, MAPK13,
TM9SF3, H2BC21, PTPRK, NOTCH1, DUSP11, CD58, DDX3Y, PLA2G15, PKIG, NCKIPSD, PLA2G4A, CLTC
